# Arbutin_NCI-H23

Organism: Homo sapiens
Source: Harmonizome dataset Tahoe Therapeutics Tahoe 100M Perturbation Atlas
Set type: drug perturbation
Association: gene-drug perturbation associations by differential expression of gene following drug perturbation
Measurement: gene expression by RNA-seq

Arbutin perturbation in NCI-H23 cell line (Tahoe Therapeutics)

Increased expression (100):
- GRAMD1B (GRAM domain containing 1B)
- TXNRD1 (thioredoxin reductase 1)
- TFPI2 (tissue factor pathway inhibitor 2)
- ERRFI1 (ERBB receptor feedback inhibitor 1)
- RPL3 (ribosomal protein L3)
- HSP90AB1 (heat shock protein 90 alpha family class B member 1)
- MYH9 (myosin heavy chain 9)
- HNRNPA2B1 (heterogeneous nuclear ribonucleoprotein A2/B1)
- PRKDC (protein kinase, DNA-activated, catalytic subunit)
- KPNA4 (karyopherin subunit alpha 4)
- TRIO (trio Rho guanine nucleotide exchange factor)
- CSDE1 (cold shock domain containing E1)
- THSD4 (thrombospondin type 1 domain containing 4)
- EEF1A1 (eukaryotic translation elongation factor 1 alpha 1)
- TPM3 (tropomyosin 3)
- RRM2 (ribonucleotide reductase regulatory subunit M2)
- HNRNPU (heterogeneous nuclear ribonucleoprotein U)
- IGF1R (insulin like growth factor 1 receptor)
- PLEC (plectin)
- STAT1 (signal transducer and activator of transcription 1)
- CRIM1 (cysteine rich transmembrane BMP regulator 1)
- HSPA8 (heat shock protein family A (Hsp70) member 8)
- MYL12B (myosin light chain 12B)
- MKI67 (marker of proliferation Ki-67)
- XPO1 (exportin 1)
- SNRNP200 (small nuclear ribonucleoprotein U5 subunit 200)
- SMAD3 (SMAD family member 3)
- ZFAND3 (zinc finger AN1-type containing 3)
- ADAR (adenosine deaminase RNA specific)
- PGK1 (phosphoglycerate kinase 1)
- LDHA (lactate dehydrogenase A)
- PPP6R3 (protein phosphatase 6 regulatory subunit 3)
- NPM1 (nucleophosmin 1)
- AHNAK (AHNAK nucleoprotein)
- NCAPD2 (non-SMC condensin I complex subunit D2)
- HNRNPA3 (heterogeneous nuclear ribonucleoprotein A3)
- DDX5 (DEAD-box helicase 5)
- KRT18 (keratin 18)
- CPNE1 (copine 1)
- MARCHF4 (membrane associated ring-CH-type finger 4)
- SEMA3C (semaphorin 3C)
- CHD4 (chromodomain helicase DNA binding protein 4)
- ANKRD36 (ankyrin repeat domain 36)
- FLNA (filamin A)
- EIF4B (eukaryotic translation initiation factor 4B)
- ATP11A (ATPase phospholipid transporting 11A)
- MSH6 (mutS homolog 6)
- NHS (NHS actin remodeling regulator)
- ACTN1 (actinin alpha 1)
- SRGAP1 (SLIT-ROBO Rho GTPase activating protein 1)
- EXOC4 (exocyst complex component 4)
- SFPQ (splicing factor proline and glutamine rich)
- CAPRIN1 (cell cycle associated protein 1)
- PPP3CA (protein phosphatase 3 catalytic subunit alpha)
- CSGALNACT1 (chondroitin sulfate N-acetylgalactosaminyltransferase 1)
- MED13L (mediator complex subunit 13L)
- RUSC2 (RUN and SH3 domain containing 2)
- SRSF5 (serine and arginine rich splicing factor 5)
- CEP250 (centrosomal protein 250)
- SMC4 (structural maintenance of chromosomes 4)
- PFKP (phosphofructokinase, platelet)
- APP (amyloid beta precursor protein)
- ICAM1 (intercellular adhesion molecule 1)
- SLC4A7 (solute carrier family 4 member 7)
- RTN4 (reticulon 4)
- SMCHD1 (structural maintenance of chromosomes flexible hinge domain containing 1)
- EEF2 (eukaryotic translation elongation factor 2)
- SPTBN1 (spectrin beta, non-erythrocytic 1)
- MELK (maternal embryonic leucine zipper kinase)
- IGF2BP3 (insulin like growth factor 2 mRNA binding protein 3)
- YWHAZ (tyrosine 3-monooxygenase/tryptophan 5-monooxygenase activation protein zeta)
- DYNC1H1 (dynein cytoplasmic 1 heavy chain 1)
- ANLN (anillin, actin binding protein)
- SLC16A1 (solute carrier family 16 member 1)
- EPN2 (epsin 2)
- ETS1 (ETS proto-oncogene 1, transcription factor)
- UBR4 (ubiquitin protein ligase E3 component n-recognin 4)
- HNRNPA1 (heterogeneous nuclear ribonucleoprotein A1)
- HNRNPK (heterogeneous nuclear ribonucleoprotein K)
- CTTN (cortactin)
- PTPRN2 (protein tyrosine phosphatase receptor type N2)
- UAP1 (UDP-N-acetylglucosamine pyrophosphorylase 1)
- FKBP4 (FKBP prolyl isomerase 4)
- MDM2 (MDM2 proto-oncogene)
- CSE1L (chromosome segregation 1 like)
- OGA (O-GlcNAcase)
- ZNF217 (zinc finger protein 217)
- HNRNPH3 (heterogeneous nuclear ribonucleoprotein H3)
- DST (dystonin)
- NUMA1 (nuclear mitotic apparatus protein 1)
- DHX15 (DEAH-box helicase 15)
- TUBB (tubulin beta class I)
- OGT (O-linked N-acetylglucosamine (GlcNAc) transferase)
- EIF2AK2 (eukaryotic translation initiation factor 2 alpha kinase 2)
- ADAM17 (ADAM metallopeptidase domain 17)
- KCNQ5 (potassium voltage-gated channel subfamily Q member 5)
- EIF4H (eukaryotic translation initiation factor 4H)
- PTPN11 (protein tyrosine phosphatase non-receptor type 11)
- STX16 (syntaxin 16)
- NCAPG2 (non-SMC condensin II complex subunit G2)

Decreased expression (100):
GAPDH, TMSB10, EGR1, PTMA, AKAP12, RPS8, VIM, HSP90B1, PFN1, ZCCHC7, SCD, RPS19, ITPR2, MT2A, RPL35A, AKAP9, ASH1L, RPLP1, ACTG1, RPS3, FTL, RPS6, RAB7A, RPL37A, POTEF,
WASF2, LOC102724023, PDIA3, TANC2, GOLGA4, RPS21, RPS27, TPI1, P4HB, COPA, PPDPF, RPS29, RAB1A, WNT2B, INTS6, VMP1, KTN1, HSPA5, RBPJ, GFPT1, RPS12, RPL12, PABPC1, RPL8, SEC31A,
ARID4B, RPLP0, HMGA1, RPL23, GOLGB1, RPL34, BPTF, AFF3, RPS13, RPL36, TMBIM6, RPS10, YBX1, PRRC2C, RPL31, ATXN2, RPL26, PPIG, HLA-B, RPL28, FOS, RBM25, NOP58, ARIH1, TRA2A,
RPL9, S100A10, RPS25, GNAS, MCTP1, JUN, NUCKS1, RPS15, RPLP2, ARMH4, RPL11, ATRX, ACBD3, NDRG1, AEBP2, BRD2, ANKRD12, MT1X, TNRC6B, WSB1, PSMA7, ATXN1, ARF4, PRH1, SMARCC1
